GSE128844 0 V 1 CHLOROQUINE HUMAN
Homo sapiens, Enrichr library RummaGEO DrugPerturbations 2025

Study: GSE128844
Set type: genes differentially expressed after treatment with a drug or compound
Resource: https://rummageo.com/

Up-regulated or higher (1580):
APPL2, TRIM46, TPBG, CDK10, PCDH7, CDK6, TRIB2, RIN3, DYNLT5, UNC119B, ALDH7A1, SMARCA2, DTL, KLHL36, SLC2A13, OLFM2, PLAT, TIMP3, RFTN1, SERAC1, MBOAT2, SLC19A1, NDRG1, SEMA5A, KIRREL1,
PCED1A, ITGA1, GPCPD1, WDR76, CD302, CADM3, FKBP14, COA7, MAP4K3, CCN4, STK38, ADAMTSL1, H6PD, APEX1, STEAP2, CDR2, FANCI, ALDH1A3, VEGFC, DPYD, TBC1D5, AK5, ADD2, FKBP15, IER5,
GADD45B, DPP7, DEK, ASPM, ANGPT1, ARL15, KCTD3, GREM1, SYPL2, ZKSCAN1, NEURL1B, PCDH18, DACT1, ANKRD9, STX6, ALG10B, NUF2, OLFM1, NINL, RABGEF1, FLRT3, GUSB, CEP44, MYBL1, NYNRIN,
COL6A2, RPL9, ASPH, TRIM2, MYLK, FRMD4A, SLC30A5, CERK, DPY19L1, SLTM, GTF2I, MGARP, IQGAP1, RAI14, GHR, IGFBP5, C1QTNF3, DOCK5, PTPN14, IRX5, BRD8, EEIG2, PCOLCE, PITX2, UBL3,
TMEM243, ITGB5, DNAAF11, SCD5, ISCU, PLK1, ERMAP, FAM229B, VAT1L, ADAMTS2, ETS1, CARHSP1, ATP2B4, ID4, ARL13B, MMP1, CMBL, BMP6, VASN, NDUFAF6, TENM3, PTGFR, RLIG1, PFKFB2, ZNF318,
LRRCC1, ZFP36, MGME1, ARSJ, FLG, ARHGAP29, ITSN1, CUBN, RFC5, MCM6, MKI67, HEBP2, TK1, LTBP1, RPL37, STEAP3, MPZL1, ANTXR1, EDA, CETN3, ABL2, B3GNT9, TNFSF4, CFAP263, GREM2,
ARID5B, MEX3B, RECK, RPL6, LIX1L, SMIM14, SLC1A3, CEP128, PTGIS, RBMS1, POP5, MCM7, RPL22, KIAA1549, TRIM59, WDHD1, RNF168, FAM20C, TXNRD1, ULBP2, PGRMC1, APBA1, MBNL1, CRYM, CKAP2L,
PRSS23, SATB1, GALC, BCL11B, ERCC8, PRKG1, FAM180A, JCAD, SGIP1, ARL6IP1, XPO6, ESYT2, ZNF217, TMEM98, POMT1, ZNF395, AUTS2, CCP110, STON1, HAUS5, MAP3K3, ZFTA, INSYN2A, ACADM, RNF112,
TMPO, ACTL6A, MOK, PDE10A, PPL, APP, DNAAF3, GINS4, CLMP, MIA3, KNTC1, CENPE, NUP50, LDAF1, MEX3D, HP1BP3, SNX13, FXYD5, CORO1C, FTL, ADGRL4, MYO9A, SAT2, CHST14, HOXC10,
JADE1, PPP2R2B, RCAN1, SEPTIN7, B4GAT1, EML6, SGK1, GPR161, TNFRSF10D, RASSF8, TEX30, FNIP2, RFC3, SEPTIN11, PPIP5K2, NXN, COL5A2, ATP6V1A, RPS16, FHIP2A, ANXA1, RBBP9, AFMID, TOR1AIP1, DPY19L4,
EIF3E, PROSER2, CCND1, OXR1, CBX6, TMEM50B, PDZD8, SH3PXD2B, AGBL5, GPNMB, SPRED1, KAT6B, ARHGAP18, MMS22L, DAB2, ELL2, STEAP1, MDFIC, ATL3, GNPDA1, CYBRD1, TUSC3, PTGDR2, TOMM20, POLR2M,
MAN2A1, CDCA5, CMTM6, TUBGCP3, VLDLR, NRP1, MCC, ICAM5, SLC43A1, FAT4, CCNF, CTC1, MEIS3, MEDAG, SLC25A40, FBLN1, MPZ, PFAS, PI16, ZNF26, SPOCK1, CALM2, ANPEP, NEGR1, PRRX1,
SEL1L, FSTL3, RAB23, SLC25A43, CD320, TIMP2, POPDC3, OPN3, PRR5-ARHGAP8, ERBIN, SERPINE1, KLF10, VEZF1, MIDN, COL8A1, HOXD11, NAV2, CCN3, HLX, USP53, CNTNAP3, PLCD1, ARHGAP33, STC2, TMEM168,
PHF19, LGALS9C, SLC39A10, TMEM237, CHRAC1, MCFD2, FNDC3B, CAV2, CYB5A, PARD3B, KCNK2, HSPA4L, ANGPTL4, NMT2, IL1RAPL2, GSPT2, LXN, SULF2, MTX1, PLS3, KCTD15, GOLM2, POLD3, C2CD2, DZIP1,
MYO1E, ZNF852, HTR2A, SLC27A5, WNT5A, CYP1B1, ABCC3, HCLS1, RDH10, NAGA, PLPP3, MXD1, ZWINT, ETAA1, HOXA10, MFAP4, PSAT1, GABPB2, VKORC1L1, KDM5B, RFX8, HIVEP2, POT1, CTDSP1, XG,
GM2A, ADD3, ACVR2A, RASSF9, PIF1, FBN2, DCLRE1B, CA5B, GIGYF1, CSTF1, SLC38A1, COL11A1, EMP1, NTM, PLCB4, CDON, NCEH1, TMEM233, ZMIZ1, PGAP1, CNPY4, MFAP2, DCN, H3-3B, UBXN7,
JAK1, MC4R, EVA1B, HOXA13, HMMR, EBF3, PRR15, EPB41L2, SLC7A11, ARMCX2, TULP3, SYNJ2, TK2, TNFRSF11B, CITED2, IARS1, DIXDC1, PXMP4, MOCOS, MGAT5, EFNB2, NR1D2, PHLPP1, TMEM165, SFXN4,
CDC6, SKI, FKBP9, LGR4, SERINC3, GNB5, LCLAT1, TP53TG3F, RASSF2, FZD1, RPL34, FAM3C, TUBA4A, DDAH2, SLC22A23, SLC12A9, PCLAF, ACO1, CPSF1, TMEM267, FGF13, BORCS7, HBP1, GARS1, EEF1AKMT2,
MXRA8, TRIP13, NEO1, UPF3A, PHAX, RPS3A, NACAD, NAV1, NUP62, CDH6, ADAMTS12, CDC50A, ABAT, TGFBR2, CNN2, OSR1, TPX2, HMCN1, THRB, SOD2, CEP97, VGLL3, KIT, PXDN, HS2ST1,
CDK1, TNS3, CLCN3, ABR, SPDL1, ARSD, PALM2AKAP2, CCNB1, ASAP2, PHF6, PDGFB, GABRE, CD55, SOCS2, SUMF1, TBC1D4, CXCL6, PTPN13, MAP7D3, TEK, CD46, SOAT1, SAXO1, NABP1, DKK1,
GPRC5A, CNTLN, ERCC6, HAUS2, MAMLD1, BUB1B, MMP14, IL4R, RPS6, MAML3, EPHA4, RPS23, DIP2A, GPX4, TMEM204, GPR85, SP8, IFT80, ATAD3A, POGLUT3, MAP3K12, ACVRL1, IPO9, CCBE1, TM2D1,
RPS6KA2, THRA, HLTF, GASK1B, S1PR1, NFATC4, HSD3B7, PLXNA4, RAD54B, CDCA3, ABHD2, AKAP11, SHCBP1, CNTNAP1, NCOA2, KRTAP11-1, EZH2, NOG, PIK3IP1, SNAPC1, SCML2, PRIM1, LCE3A, DLC1, KBTBD11,
MBNL3, CYP2U1, ANP32B, ANO6, ITGB3BP, BIVM, ABCA9, DUSP7, PBX1, MSH2, ATP2B1, PAQR8, METRNL, MYH10, WASL, TRIM6-TRIM34, MPHOSPH9, HOXC11, ACKR4, JMY, SATB2, CCN5, ADGRG6, ABCA2, CNKSR3,
LTBP4, CCDC57, GRIK5, LAMTOR3, PRKAG2, SNX33, SCARA3, GSTM3, NRXN2, MTURN, SPESP1, JADE2, FGF9, CAPN5, NRM, SLC25A36, RND3, SERPINE2, CABLES1, RNF13, HOXA11, PRSS12, ETV1, COL16A1, RPL7,
SLC43A3, WASF3, SDC3, FIGNL1, CDCA4, PKMYT1, WIPF1, TDP1, HGSNAT, EHD3, BEX4, PCOLCE2, PLD5, NTF3, ANKRD28, DLG1, NUDT21, ADGRB2, SUMF2, GTSE1, ENOSF1, MAN1A1, APCDD1L, MINDY2, PIK3C3,
PHF2, CAVIN2, HTR1F, PTPN12, TSPAN9, RAB30, HNMT, FAM91A1, ATN1, FNBP1L, SDC1, PTGER3, IFT56, TASP1, NIBAN1, VPS26A, PDGFRB, PABPC1, TPM4, B4GALT4, PRKD2, HSD17B11, DLGAP5, EIF4B, ATAD2,
FST, ARHGEF1, RPL26, TSHZ2, RPL17-C18orf32, ETS2, C1orf21, VPS4B, PYROXD2, SV2A, MSH3, AMOT, STARD13, CHRM4, IGFBP2, ULBP3, ITGA4, CLSPN, YOD1, HAUS6, AURKB, RYBP, PRMT2, EML3, ARPC5,
DNM1, IL6ST, TMEFF2, NDE1, PAPSS1, RENBP, PITPNC1, F13A1, NLRP1, TXNIP, SACM1L, FAM13B, RHOJ, SEMA3B, CAMK2G, WDFY2, RETREG1, ZNF528, LRP6, EMX2, SLC9D1, XRCC1, IGFBP3, CDIPT, REX1BD,
ZMAT3, SPINT2, COL6A1, FGFR1, PNRC2, INHBA, GLT8D2, EGFR, SLC20A2, PXDC1, ECT2, ABCC4, PTPRM, CHIC1, TWIST1, CTDSPL, MMP12, NUPR1, DPP4, SRSF9, COL8A2, SLC31A1, POLR1A, HDAC5, EXT1,
FMN2, WNT16, CFAP69, RAPH1, ID2, HJURP, PRRX2, PLSCR4, NALF1, NECTIN3, PDE1C, CDCA7L, C11orf87, CHURC1, TMEM220, CDH8, GLI3, LAMA2, DYNC2LI1, ZNF154, SLC43A2, UTP20, PKN3, FIG4, SLC37A3,
TRIM7, SMARCD1, PPT1, OLFML3, B3GLCT, ZIC1, SERPINF1, HMGN1, FJX1, MMP19, PTGR3, FLNA, ZCCHC24, METAP1D, NF2, PKP4, PLEKHA1, FBXL20, CPNE7, NRBF2, LAMB1, SYT1, ZNF367, CLU, PTBP1,
SRXN1, ABCA6, CREBBP, LMNB1, CTSO, RAD21, PLPP6, ARHGAP11A, GRAMD2B, NRP2, AP1S1, SMPDL3A, FKTN, DISC1, APH1B, GALNT15, GAS1, PRR11, KCTD9, ATP8B2, BTBD7, ARL2BP, PCDHB8, RPL5, PRPSAP1,
BNIP2, STARD9, TXNDC5, DEPDC1, TACC3, CCN2, SFXN3, BICC1, RRAD, KIF11, UHRF2, GLB1, MED28, FZD7, STOM, TENM4, ASF1B, BRD3OS, SSC5D, WDR19, AHR, TRAM1, PPP2R5C, SLC25A24, PCDHGB7,
DHX40, SPAG5, HIP1, SLC35E2B, PRC1, RBBP8, FCHO2, DUT, CEP55, UGDH, TFDP2, SGO2, TWF1, DNAAF10, BDH2, RORA, HMGA1, NIPSNAP1, GINM1, C6orf132, PTBP3, MFAP3, AKAP12, FNBP1, RPL10A,
NETO2, STRIP2, CTSL, OSBPL10, SGSH, TFDP1, FER, KCTD16, SLIT2, BAG2, PRELP, CNST, PACRGL, JDP2, KLHL26, ARPIN-AP3S2, PDPN, CYP20A1, FGF7, ABCC5, RIMS1, FBLN2, LRRC8D, ANKRD50, SLC30A7,
RGPD4, GPC6, UBA2, PUS7L, CBX5, ANKS6, SMARCD2, PPP1R3C, CTSB, DSE, RASAL2, WTIP, ASIC1, SPCS3, ADARB1, NRG1, BMERB1, MKX, SKA3, THAP12, PCDHB5, ADSS2, FBLN7, WDR27, VXN,
PCDHGA4, C1GALT1, UHRF1, BZW1, C9orf40, NUP205, SEMA3D, COL6A3, NEMP1, LTBP3, LIMCH1, ZBTB38, FLNB, ADAMTS10, CNRIP1, GJA1, DYNC2H1, CRIM1, HIBADH, KPNA2, IL17RA, HIC1, BMAL2, FGF14, SLC1A1,
LMBRD1, GJD3, GLT8D1, SSTR1, TRIQK, MYCBP2, ALDH3A2, LHFPL6, MBNL2, SLC5A3, JAZF1, GPRASP1, GNPDA2, CRTAP, TTC7A, RRM1, SPRY1, RASA2, IQGAP3, NHLRC3, BMPER, CNKSR2, BDNF, RHOQ, ZNF577,
CCDC93, ETFDH, MARCHF6, AFF2, ENO2, HDAC7, UNC13A, TTC3, ARB2A, RBMS3, BRD3, ADPGK, TTC28, FRY, NBPF3, DPEP1, DRAM2, THSD7B, TP53INP1, HERC4, ALDH1A1, EPHA5, NCALD, APBB1, KCNH8,
GNAI1, EPS8, ITGBL1, DCBLD2, SLC26A2, LMBR1, WDR35, ZNF675, CNOT12, PDGFC, CASP2, KIF4A, MTHFD2, ERO1A, DPY19L3, ZNF599, TMSB4X, ATP8B1, ZCCHC8, MAPK6, OXCT1, MYBL2, EBF2, DENND3, CHSY1,
SKA1, RAD23B, KIRREL3, SCARF2, SLC20A1, PTAR1, RIC1, NDUFA5, MN1, IP6K2, SAMD12, KLHL9, EFCAB14, KITLG, C6orf89, BASP1, TTC5, NCAPD2, FSTL1, CALD1, CPE, UGCG, TRIP10, POGK, TMEM185B,
EFNA5, DPYSL3, TCEA1, FGF1, SLC4A7, TYW1B, ZNF785, SLC38A2, TRIP6, USH2A, GAS7, CDK2, IL1RAP, CTSC, ENOX1, NUDT5, DHFR, SLC35F2, SUN1, CCNG2, COL26A1, SLC8A1, UBE2T, NBPF1, LOXL1,
EIF3L, SOX8, P4HTM, NR3C2, ZMAT1, SEMA3C, COLEC12, RPS8, MORN4, CENPH, PODNL1, DPH6, TMEM106B, CBX7, RRM2, HOXC4, RAP2A, CENPF, OXTR, TMEM106C, NEFH, ZDHHC7, MASP1, CENPO, CSNK1G3,
PIK3R1, DBNDD2, NFIX, CFAP97, MMP2, NCAPG, EXO1, PAPPA, EPHB4, GPD2, SERTAD2, GLRB, APLP2, HIF1A, SMURF2, PXK, ITGB2, NCOA3, CEP170, MYO1D, BARD1, RPL15, PABPC4, ANKRD13C, LUM,
CBX3, RAB3B, PRPF40B, TTPAL, SAMTOR, IRS1, ALDH1L2, RNF170, SGCG, FHL2, CBR1, WNT5B, VAMP4, SLC1A2, DTX3, TCF7L2, PIMREG, IKBIP, KIF20A, FSCN1, LRRC2, NDC1, SLC9A7, TRIB3, NR3C1,
SLC35A5, LZTFL1, EPDR1, TCEAL7, ERLIN1, SPIN4, HEG1, FOXL1, GFRA1, NUDT3, QPCT, CMTM3, GNE, NSD2, HEATR5A, HACE1, PAMR1, DSCC1, TWIST2, PCYOX1, E2F2, ALPK2, PABIR1, TYMS, MCUR1,
GPR137C, RBMX, SDC4, ADAMTS5, KCNA4, IMPACT, SLC25A23, TMEM119, RPL3, UQCRB, RACGAP1, MEGF9, IFNAR1, FAABTP, RGL2, FBXW2, ANKRD26, SYNE3, DGKA, TFPI, OSBPL1A, BNIP3L, GGA3, PRCP, ARL4C,
ORAI2, IFT140, DHRS3, TIAM1, PODN, TWSG1, IL20RB, PCSK9, FAT1, LRRN1, TFRC, SHANK2, MCM10, ADAMTS1, BLOC1S6, SGCE, BET1, PPP3CA, VIM, EML4, ZNF677, CHEK1, SEMA3A, SGSM2, LRRN4CL,
TSPAN4, ATAD3B, MIMS2, CYTH3, PEDS1, LRIG1, PAQR7, FAM117B, LRRC17, NFIB, XPOT, COQ4, KATNAL2, MIS18BP1, DOCK4, CHN1, HAS2, CPT1A, EPHB6, PCDHB16, NID1, GXYLT1, KLF3, PXMP2, ZNF714,
PPY, GAS6, SESTD1, KDM1A, CLSTN2, ROBO3, POTEI, HSPA13, MARCKS, SHOX2, RAB33B, HEPH, PLEKHM3, SLC35A3, COBLL1, NFIA, TMEM14A, PTPRS, POLH, BCL9, NTN4, TLN2, SIM1, LSAMP, CDH13,
ZBTB1, CHML, HMGB2, FZD6, FAM171A1, CTHRC1, ADCY7, CCDC136, NCBP3, ZNF536, SCG2, DPYSL2, VEGFA, FAM167A, PCNA, ARHGAP19, SCN8A, MRGPRF, RPL23, CNTN3, DOCK7, BIRC5, THSD4, MAP4K5, NCAPG2,
KAZN, FLRT2, CAPN2, CTDSP2, NRCAM, FANCD2, PSMD5, PSIP1, TTC8, TAF6, NT5E, DAZAP1, MSRB3, DONSON, FBN1, LLGL1, REV3L, PCDHGA12, MCM5, PEAK1, KCNJ6, SETBP1, NBEA, IFNGR2, IRS2,
MAPDA, RPL31, SLC35B3, PDE7A, SPATC1L, NHSL1, NUSAP1, TNXB, PDGFD, PBK, DIAPH3, ACOD1, OSBPL3, PTX3, CNOT8, TSHZ1, CTSK, AHNAK, PLAU, TMEM128, LAPTM4B, MOXD1, TRPC4, SNX5, METAP1,
CDH18, TOX, GNS, DSN1, MFSD1, MYOF, MAP3K6, NDST2, SWAP70, GPX8, DEPTOR, IFRD1, SVEP1, PROS1, AKR1B10, POLD1, CREBL2, SAPCD2, TRIOBP, CAV1, SEC14L5, ADGRD1, SLIT3, ZFAND2B, DNAJC10,
PEG10, RGMB, SH3D19, SNX9, IER3IP1, OXCT2, PDGFRA, LRRK1, PODXL, NAALADL2, TANC2, ITGB1, KLF11, ESM1, OAT, GLMN, CCNB1IP1, VSIR, SLC7A14, DUSP12, ADAM9, AURKA, KLF4, CHST2, TMEM35B,
GSTA4, BUB1, HDAC10, IFNGR1, SGMS2, PRKCA, SH3BP5, SHKBP1, ARAP1, MCMBP, FUS, ARHGAP28, LMCD1, KIFC1, KCTD12, COMP, CLCNKA, GBE1, EIF3H, STXBP3, TMOD3, CAP1, BNC2, PRKD3, FIBIN,
MACROH2A2, ST3GAL1, DDX11, SMOC2, RNASE1, OSMR, FLG2, NLGN1, HTRA3, TOP2A, ZWILCH, SEMA6C, CEBPD, EBF1, BEND6, NREP, TMEM47, EPRS1, CPNE1, CCDC80, PXYLP1, RMI2, ERAP2, CILK1, NOP53,
FRMD6, HOXC12, TAGLN2, MCM3, TGFBR3, ATP13A3, JAG1, UBE2C, RPGRIP1L, DRC9, PDGFRL, SFRP1, CFHR1, VCAN, APBB1IP, HACD3, AOX1, RHOBTB1, HMGB1, TRMT61B, SERPING1, FAM114A1, ELMOD2, LAMC1, PAPSS2,
SH2D4A, WNT2, PCDH10, H2AZ1, COL14A1, GAS2L3, BNC1, TSPAN6, SOX12, CC2D2A, CARMIL1, USP54, FANCA, ZEB1, DBF4, SNED1, KIF23, GNG12, TGOLN2, ZNF587B, NPM1, ZRANB1, C22orf23, CMKLR2, ITPR3,
ZFHX4, CCDC50, LASP1, CPNE2, WDR3, CTDSPL2, PHLDB2, PALM, ADGRA3, TMEM167B, ZNF84, TAOK3, IMPDH2, IPMK, CDH11, ITGA2, CALU, IL1B, ITGA11, ADM, IGF1R, HNRNPA1, ODAD2, GLMP, BTBD3,
DDR2, EPN2, AXL, PLEKHA8, GSDME, TGFBR1, CENPK, CLDND1, SPIDR, SLITRK1, TMEM200A, DESI2, MXD4, ALCAM, BMPR1B, CHAF1A, TLCD3A, CCDC125, PAWR, ESCO2, TUBB2B, LOX, DOLPP1, XRCC2, CACNA1C,
LRRC8C, MANBA, C5orf24, ADAM33, LEPROTL1, EFEMP1, NPNT, SPNS1, ACD, THBS2, PHETA2, PIGK, ZFP36L2, RADX, HIPK1, SLC24A1, HAUS4, CEP192, GSTT1, TGFBI, ANLN, GALNT17, EPG5, MACIR, ZNF768,
HOXD10, STK32B, INSR, C14orf132, ERGIC1, PTPRG, WBP1, RPL4, NGF, CDC50B, UPP1, ARHGAP9, SP3, GLCE, ZDHHC2, MARVELD1, ANKRD13A, KNL1, ZNF300, TCF19, SLBP, GPM6B, CREB5, PCSK6, ADAM12,
NPTX2, FOXRED2, JUN, TMEM87B, MYC

Down-regulated or lower (763):
MYPN, OSTM1, FCHSD2, SACK1H, OAS1, MX2, GADD45G, AP1B1, SCGB1C2, MYH3, JPH2, DDX1, TBC1D1, MYO5A, SYNPO2L, SCN9A, SYNC, RDH5, TRIM44, EZR, DIO2, TNFRSF19, AKTIP, TEAD4, SEPTIN4,
LDB3, H2BC18, PSMA4, GATA2, SEC14L2, ADAR, UNC45B, GRK2, TTC7B, LYPD1, PPP1R12B, LTA, VNN1, PPME1, PDLIM3, KCNN3, BCL2L11, TACC1, HSPB8, HYOU1, AQP3, SOX18, PARP12, ITGA7, KSR1,
CPXM2, TAL2, IL21R, FBLIM1, TRAFD1, MAFG, DCUN1D5, LPCAT2, PDXK, EDIL3, EPB41L1, PSMB10, SC5D, EPSTI1, SYNPO, ULBP1, NKX3-2, OLA1, DAB2IP, TRIM22, OPHN1, SPTBN1, LRP8, HIGD1A, HOXB8,
RAP1GAP2, CDK2AP2, RPS6KC1, ASS1, BIN1, CYB561A3, TBX3, CRACR2B, APOBEC3G, SLC2A6, CLIC4, ACSL4, MCU, DBNDD1, XRCC5, FASN, CXCL10, CASP9, PCDHGB4, PPP1R3F, RIOK3, ARHGEF2, SHF, HSD11B1, NPEPPS,
CACNB1, SLC35A4, MAMDC2, FAM174B, WWTR1, CACUL1, LMO2, ESYT1, PBXIP1, SAMD4A, H2BC21, RNF121, SNPH, BHLHE22, SCX, TBCA, MYORG, SMARCD3, PROB1, ATP1B3, NOTCH1, KEL, FAM124B, FYCO1, KIF13B,
RPS6KB1, FBXL22, SLC25A25, SLC12A4, TBC1D16, RC3H2, OGFRL1, DNPEP, NLRC5, TP53INP2, MDK, VASH1, OR10AC1, CLPTM1L, NOMO3, ARHGEF28, UBE2G2, MAP1B, MUSK, SLC15A3, BCAR1, CACNA2D1, CD59, SH3BP2, ZNRF1,
HLA-E, TSEN54, AKR1C2, TRIM69, GJD3, HDAC4, PROC, MORC4, CYP2J2, COL18A1, LRPAP1, SNAI1, TNNI2, SPRY2, MXD3, INPPL1, USP18, NAMPT, ULK3, AJUBA, CASS4, MTCH2, ALPK3, RANBP10, DCAF5,
PPP1R10, ADAMTS4, RASGRP3, ENDOD1, SH3GLB1, EMB, TMPRSS4, TCP11L1, ANK1, KDM2A, TRIM5, PRKD2, RTKN2, AGPAT5, AGXT, SNTB1, UTS2R, SLC25A22, HARS1, SPATS2L, KLHL41, GSN, NEDD4, CCL2, EEF2K,
BCL2L2, PCDHGA7, KREMEN2, XIRP1, FMNL1, PSME2, CHMP5, TSPYL4, STAT2, PARP10, ZFX, IRF2, AGAP3, FAM174A, IFI35, KRT5, DTX3L, PIK3C2B, GALNT10, NID2, SLC16A4, RASA4, CXCL16, CASZ1, FOXO4,
TNNC2, SPECC1, PLPP5, DTNA, H2AC6, CDKN1C, THRSP, CARNS1, TTC13, POLD4, EPHB3, KCNH2, MT2A, GBP2, DNAJB5, PLXNA1, SHISA5, DKK3, ERBB3, SGTB, LRIF1, APOL2, MFSD12, CACNA1S, TENT4B,
HSPB3, SLC66A1, TAPBP, SNX18, QPRT, RAPGEF5, ANKRD1, TERF2IP, MYD88, SP100, SCD, VDAC1, ARLN, EFTUD2, RPS27L, UBE2E1, PLEKHA4, IDS, MYOD1, OBSCN, ICOSLG, FDX1, HABP4, AKIP1, AGRN,
CHCHD10, IRF7, IRF1, ANKFY1, GRINA, CKB, PSMA1, F8A3, MED26, RASSF3, CD82, LZTS1, IGSF22, FOLR2, AATF, FAM50A, BOC, SLC25A28, HSPA8, MEF2D, HSPA5, POLR2A, PRG2, EID1, CAPZA1,
IGF2R, PSG5, SERPINB7, HLA-F, MTMR12, ACOT11, ARSF, PPP1R7, TBC1D24, TNFRSF10A, HOXB9, CORIN, TMEM178B, ACTN2, HDIP1, ATP1A2, TLR3, GRSF1, CXorf38, RNF10, MYL6B, CYRIB, CCDC90B, NRBP1, IDI1,
PLA2G4C, PGM5, TAC4, PTPRR, PIEZO1, MSRA, NCKAP5L, BATF2, DNASE1L1, GATAD2A, DCTN4, POMP, IFI16, COL13A1, KIF13A, APOL6, INO80C, UBE3D, TRIM72, SLC36A1, DNAJC7, FAM20A, ZFR, NUP214, VDAC2,
CHST15, LRRC15, RCN1, UHMK1, SEL1L3, RARRES2, NUTM2A, TULP4, TLE4, STAM, STK17A, HSD17B10, NUP93, PRKAR1A, IFIT2, FAM3A, PCBP4, RBM18, MTNAP1, LTF, UBA7, PTGDS, EPN1, SERINC2, TSG101,
CNN3, LGALS3BP, ABCB10, F8A2, EGLN3, ABCD1, SRP14, FNDC1, SAP18, ANTXR2, PPM1K, NCKAP1, HHAT, PARP8, DBI, KCNQ4, EHBP1L1, ATP6V0D1, TUBB4B, CYLD, GBP5, PGAM2, PRKX, IFNB1, MEST,
ALKBH5, MIDEAS, CSDC2, RDH11, NPC2, FBXO10, CFAP298, PSMB9, CD68, TMEM62, SLC15A4, PLAAT3, DARS1, NXPE3, FNDC5, ACOX3, TMEM70, FAM107B, CFH, PMP22, DEPP1, PNPLA2, TRIM21, PNPLA7, MYL11,
CDK18, PML, DYSF, MINDY4, SHISA2, PSMB8, SBDS, FRAS1, TENM2, HELZ2, RNF114, NHERF2, APPL1, ARHGAP9, SYTL2, ATP6V1D, TM9SF2, ACSL1, LIMK2, NPTN, CMTR1, OXSR1, DGCR2, GNG5, PHLDB1,
HERC6, PQBP1, BLTP3A, MOV10, MFSD2A, DOK7, DDX24, TOLLIP, MALL, APOL1, COX7A1, FXYD6-FXYD2, NGEF, H1-0, MPRIP, AKAP6, DHDDS, TPD52L1, CYCS, TRAK2, THEMIS2, AHSA1, PTGS1, OPTN, LGMN,
UBE2V1, GAB2, RASSF4, MYL1, COL6A6, PDIA4, SEC14L3, TRANK1, SLC16A2, SBF1, EIF2AK2, SIRT2, EGFL7, PPFIA4, NMI, ANK2, CDH15, ACP2, LDHB, PYURF, AKAP13, MAB21L1, COPG2, MTHFD1L, KLHL21,
STK24, CHRNG, HAGH, CYTH1, SMTNL1, N4BP3, TNIP1, TMEM38B, R3HDM1, LPCAT4, CD81, TDRD7, RAB1B, STAU1, DNAJA1, RYR1, SLC38A5, SELENBP1, TSPAN33, SLC44A3, SP140L, BRF1, RAPGEF1, SDF2L1, ADORA1,
MT1M, ZC3HAV1, COL4A1, GMPR, KRT80, CAVIN4, WARS1, APIP, ETV7, DMPK, SCUBE2, CREG1, REEP2, SNX19, C19orf47, TOP1, SMTN, KLHL5, CTTN, ABLIM3, GTPBP1, GGT5, PDHA1, ABLIM2, DNAJB11,
NCAM1, HMGCS1, CALM1, NCOA1, STAT1, ZNF706, PVR, COX17, SOAT1, CTNNA1, LSP1, BHMT2, TRIM25, IP6K3, FDFT1, NAPSA, PRPS1L1, POPDC1, USP13, PRICKLE2, YLPM1, KRT40, SHFL, EXOC2, RELB,
DHX58, LAMA5, C2CD3, BCAM, TRIM63, NPPC, C3orf38, GBP1, MYOM1, ACTR3, ALG8, BLCAP, METAP1, PARP9, PLEKHA7, IFIT5, DAAM2, IL18BP, FGF11, TUBA1C, CDC42SE2, HSP90AB1, RAB15, RIPOR2, PLXNA2,
PSMD14, EMILIN2, ADRA2A, PIGY, PRR35, NCBP1, ATP6V0C, CEP170B, EPB41, DUSP4, BICD2, SH3KBP1, TRIM6-TRIM34, POLGARF, TPM1, TTYH2, ITGA6, TOM1L2, WIPI1, NMRK2, IGSF3, CHRNA1, PGPEP1, KIAA0513, PALS2,
PACS2, PURB, STAC3, TNNT1, KCNIP3, TMIE, YEATS2, PATL1, HES6, SCARB2, FYTTD1, TRIM14, IFIT3, ADGRL2, CHST11, BCAS1, CMAS, MEF2C, ATP2B3, CNDP2, CSDE1, TERT, PLEC, AOPEP, DHRS7,
C9orf72, RNF213, LPCAT3, ANKRD2, CDV3, ZBTB43, SREBF1, UBE2D3, SHROOM3, ZNFX1, MLLT11, NES, RASL10A, TEX2, SLC22A4, ACAA1, GOLGA7B, ERAP1, HIRA, MLXIP, MNDA, RELN, TSPO, SAMHD1, EXT2,
HIPK3, TNK2, SLC12A7, BCL2L13, ANKS1A, GNAZ, PSME1, NUTF2, FUNDC2, LAP3, SHROOM2, AFAP1L1, OLFML2A, PLSCR1, RBM24, PLAAT2, MIEF2, CALCOCO2, SVIL, CELF1, MYO18A, P2RX5, DUSP3, EMILIN1, ATL1,
SHD, XAF1, AHDC1, OLFML1, UBE2L6, XIAP, PPIC, CTNNB1, LOXL3, ACSL3, SLC4A4, NRDC, HRNR, SYNPO2, SCN1B, CRIP2, CCDC152, ADAMTSL2, RBCK1, PNPT1, OGFR, BTN2A1, KNSTRN, PDIA6, GSTT2B,
SCN4A, GPR153, KIF1B, PPFIBP2, CCT2, DDRGK1, FBXO31, MVP, GJA5, TNFAIP2, EHD4, OLFML2B, SETD7, GYS1, HECTD4, IRF9, FASLG, IPO13, PEBP1, CAPN1, CANX, ADGRG5, TSPAN14, DGLUCY, SH2B3,
PSMA3, NKAIN1, CHRNB1, DMBT1, ATP1A4, SMG6, SCN5A, MAP2K1, MYMX, SEMA6B, IGDCC4, EIF1AX, TRIP12
